# Tamoxifen-64 mg/kg in Corn Oil-Rat-Liver-3d

Organism: Rattus norvegicus
Source: Enrichr library DrugMatrix
Set type: genes differentially expressed in rat or human cells and tissues after a compound
Resource: https://ntp.niehs.nih.gov/drugmatrix/

Up-regulated or higher (324):
Abi1, Acaa2, Acadm, Acsl4, Actl6a, Adhfe1, Adi1, Adprs, Aif1, Akr1d1, Akr7a3, Alb, Amacr, Apoa1, Apoa2, Araf, Arf5, Asic3, Tat, Atp5f1d, Atp5mc3, Atp6v0b, Baat, Babam2, Bcas2,
Bckdhb, Bet1, Bkgd, Bri3, Bsg, Btf3, Bzw1, C13h1orf115, C18h18orf32, C1h11orf98, C5l1, Cbr4, Ccl6, Ccs, Cd14, Cd1d1, Cd302, Cdc42, Cdh17, Cdo1, Cela1, Ces1c, Ces1e, Churc1, Cisd1,
Clpx, Clu, Cmbl, Cmpk1, Comt, Cops9, Cox14, Cox19, Cox7a2l, Cpq, Cpt1a, Creg1, Creld2, Crym, Csde1, Cstb, Cyb5a, Cycs, Cyp2a2, Cyp2c11, Cyp2c6, Cyp2e1, Cyp3a18, Cyp3a23-3a1, Cyp51,
Cyp7a1, Dctpp1, Dcxr, Ddx27, Decr1, Degs1, Depp1, Dhrs1, Dnaja2, Dram2, Ebpl, Eif2s2, Eif5, Emc3, Enpp2, Ephx1, Ephx2, Erlin1, Erp29, Fabp7, Fahd2a, Fam98a, Farsb, Fbxo9, Fcna,
Fkbp11, Fmo1, Ftcd, G6pc1, Gadd45gip1, Gars1, Gc, Gclm, Gemin6, Glyatl2, Gnmt, Golga7, Grhpr, Grpel1, Gsta2, Gstm1, Gsta3, Hacl1, Hadh, Hao2, Herpud1, Higd2a, Hikeshi, Hmgcs1, Hoga1, Hprt1,
HSD3B, Hspa8, Hspb8, Hspe1, Htra1, Icam1, Idi1, Inmt, Insig2, Kansl1l, Katnbl1, Khk, Kynu, Lamtor1, Lamtor2, Lias, LOC685548, Lrp11, Mal2, Manba, Manf, Marchf6, Mat1a, Mat2b, Mbl1,
Mcee, Mgmt, Mgst1, Mpc1, Mrpl15, Mrpl16, Mrpl17, Mrpl32, Mrpl41, Mrpl43, Mrpl53, Mrpl9, Mrps23, Mrps25, Mrps33, Mrps5, Mrps7, Msrb1, Mtarc1, Mtch2, Mterf4, Naxe, Ndufa5, Ndufb11, Ndufb5,
Ndufb8, Nedd8, Nipsnap1, Nipsnap3a, Nme1, Nme2, Npm1, Nubp1, Nupr1, Orm1, Parl, Pbld1, Pck1, Pef1, Pemt, Pet100, Pfdn1, Pfdn5, Pfkfb1, Pgap6, Pgrmc1, Pkig, Plau, Pmvk, Pnrc1,
Pnrc2, Pold4, Pole4, Polr2g, Polr2i, Ppa1, Prdx1, Prdx4, Psma1, Psma2, Psma4, Psma6, Psmb10, Psmb3, Psmb7, Psmd3, Psmd4, Psmd6, Psme1, Pxmp4, Rab11a, Rab5if, Ran, Rarres2, Rdh10,
Rdh16, Retsat, RGD1564906, Rnf139, Rnf5, Rnh1, Rnls, Rpl12, Rpl18, Rpl23, Rpl39, Rpl6, Rps10, Rps11, Rps19, Rps20, Rps6, Rraga, RT1-Da, S100a16, Samm50, Sar1b, Sccpdh, Scp2, Sdf2l1,
Sec11a, Selenbp1, Selenof, Selenop, Selenow, Serf2, Serpina10, Serpina3c, Shfl, Shmt2, Slc22a1, Slc25a33, Slc40a1, Sod1, St3gal6, Stbd1, Stmp1, Sub1, SULT1C1, Sult1e1, Tbca, Timm10, Timm13, Timm21, Timm23,
Timm8a1, Tln2, Tm4sf4, Tmem126a, Tmem14c, Tmem176a, Tmem205, Tmem256, Tmem50a, Tmt1a, Tor1a, Tprg1l, Tram1, Trap1, Trappc5, Trappc6a, Trir, Tsku, Tspan12, Ttc1, Ttn, Tuba1b, Txn1, Txndc15, Txnip,
Tyrobp, Ubl4a, Ubqln1, Ugdh, Ugp2, Ugt2b15, Uqcc2, Uqcrc2, Urah, Usp5, Uxt, Vps29, Vrk3, Washc3, Wbp2, Wfdc2, Xpo1, Yipf1, Yipf5, Yrdc, Ywhah, Zfand6, Zfp354a

Down-regulated or lower (276):
Aadat Abcb11 Abcc2 Abcc6 Abhd2 Acaa1b Acads Acly Acox1 Acsl1 Acss2 Adh1c Adora3 Adtrp Agt Akap4 Akr1a1 Akr1c14 Alad Alcam Apoa5 Apoc1 Apoe As3mt Aspg
Atp2b1 Atp5f1a Atp5f1c Atp5mc2 Atp5pb Atp5po Atp6v1c1 Avpr1a Azgp1 Bach1 Banf1 Bmp1 Btbd2 C3 C4bpb C9 Ca3 Calm2 Canx Capn15 Ccdc80 Cdc50a Cdip1 Cfi Cfl1
Chst10 Clta Copz1 Cox5a Cp Cpb2 Cpn1 Crat Crb3 Crot Csad Csrp1 Ctdsp1 Ctsh Cxcl12 Cyp1a2 Cyp2c22 Cyp2f4 Cyp4f6 Dapk1 Ddhd1 Ddx6 Dgat2 Dhtkd1 Dnajc3
Dpp4 Dpyd Dpys Dstn Dusp2 Ebp Ece1 Eci3 Eef2 Ehhadh Eif4g2 Etfb F10 F5 Faap24 Fabp1 Fads1 Fads2 Fah Fam120a Fasn Fbp1 Fbxw5 Fetub Fgb
Foxa3 Fth1 Furin Gabarap Gbe1 Gckr Gjb1 Gk Gldc Glmp Glod5 Glul Gne Gnpnat1 Gstt3 Haao Helz2 Hmg20b Hmga2 Hmgb1 Hnrnpm Hp Hrg Hsd17b6 Hspa5
Ibsp Icam2 Id2 Ier2 Inhbe Ip6k1 Irak1 Itih4 Jpt2 Kank1 Laptm4b Ldha Ldhal1 Lipc Lman1 LOC120101643 LOC120102456 Mag Maob Masp1 Med1 Mgat3 Mif Mlycd Mmp2
Mst1 Mtarc2 Mtus1 Mtx2 Mxd4 Myh9 Napa Ndufb10 Nedd4 Ninj1 Nlgn2 Notch2 Nptxr Nr1h4 Nrep Nsdhl Nt5e Ntmt1 Os9 Osgin1 P4hb Pabir1 Pah Papss2 Pdia3
Pdia4 Pecr Pgam1 Pgap2 Pgk1 Phb2 Pigr Pklr Plaat3 Plin3 Plpp3 Pon1 Pon2 Popdc2 Ppp4r3a Prelid1 Prlr Prodh2 Pts Pyroxd2 Rack1 Rbis Rbp1 Reep6 Rfk
RGD1561181 RGD1565157 Rida Rnase4 Rnf130 Rpl10 Rpl10a Rpl29 Rps15 Rps17 Rps3a Rps8 Rtcb Sarnp Sars1 Sc5d Scarb1 Scn4a Sdhd Secisbp2l Septin9 Serpina11 Serpina3m Serpina3n Serpind1
Serping1 Sert1 Sgta Slc22a18 Slc25a20 Slc25a3 Slc25a30 Slc27a2 Slc38a3 Slc39a8 Slc6a13 Slco2b1 Slpi Smad5 Smpd1 Spp2 Sptbn1 Srd5a1 Srsf11 Stard10 Sult1a1 Sult2a1 Sumo3 Swi5 Sypl1
Syvn1 Tacr1 Tgoln2 Thnsl2 Tmed10 Tmed9 Tmem135 Tnf Tnfsf12 Tpcn1 Tpt1 Tst Unc5a Upb1 Uqcrh Use1 Uso1 Vkorc1 Vps51 Vtn Wbp1l Wsb2 Ybx1 Zfhx4 Zfp36l1
Znrf1
